Organism: Homo sapiens
Source: Enrichr library LINCS L1000 Chem Pert
Set type: genes differentially expressed after treatment with a drug or compound
Resource: https://clue.io/

Up-regulated or higher (38):
- CD24 (CD24 molecule)
- SERPING1 (serpin family G member 1)
- LGALS3BP (galectin 3 binding protein)
- VLDLR (very low density lipoprotein receptor)
- IER3 (immediate early response 3)
- NCALD (neurocalcin delta)
- SATB2 (SATB homeobox 2)
- TCF7L2 (transcription factor 7 like 2)
- DCN (decorin)
- MAGEA3 (MAGE family member A3)
- ITGB5 (integrin subunit beta 5)
- MAGEA6 (MAGE family member A6)
- RHOB (ras homolog family member B)
- ROBO1 (roundabout guidance receptor 1)
- EIF5A (eukaryotic translation initiation factor 5A)
- CLU (clusterin)
- EFHD1 (EF-hand domain family member D1)
- DEFB1 (defensin beta 1)
- CYBA (cytochrome b-245 alpha chain)
- ARHGEF3 (Rho guanine nucleotide exchange factor 3)
- PRAME (PRAME nuclear receptor transcriptional regulator)
- SQSTM1 (sequestosome 1)
- DDR1 (discoidin domain receptor tyrosine kinase 1)
- VSNL1 (visinin like 1)
- ISG15 (ISG15 ubiquitin like modifier)
- TNFSF10 (TNF superfamily member 10)
- VDAC1 (voltage dependent anion channel 1)
- APP (amyloid beta precursor protein)
- SLC39A8 (solute carrier family 39 member 8)
- STK26 (serine/threonine kinase 26)
- AQP1 (aquaporin 1 (Colton blood group))
- SMARCA2 (SWI/SNF related BAF chromatin remodeling complex subunit ATPase 2)
- WFDC2 (WAP four-disulfide core domain 2)
- FBLN5 (fibulin 5)
- MAGEA12 (MAGE family member A12)
- NR3C1 (nuclear receptor subfamily 3 group C member 1)
- GALNT14 (polypeptide N-acetylgalactosaminyltransferase 14)
- TPD52L1 (TPD52 like 1)

Down-regulated or lower (25):
- ADAM9 (ADAM metallopeptidase domain 9)
- ANPEP (alanyl aminopeptidase, membrane)
- CCDC86 (coiled-coil domain containing 86)
- CCND2 (cyclin D2)
- CD36 (CD36 molecule (CD36 blood group))
- CEP15 (centrosomal protein 15)
- COL5A2 (collagen type V alpha 2 chain)
- DDX3Y (DEAD-box helicase 3 Y-linked)
- DNAJB6 (DnaJ heat shock protein family (Hsp40) member B6)
- DUOX2 (dual oxidase 2)
- F2R (coagulation factor II thrombin receptor)
- FCER1A (Fc epsilon receptor Ia)
- FSTL1 (follistatin like 1)
- HIGD1A (HIG1 hypoxia inducible domain family member 1A)
- JCHAIN (joining chain of multimeric IgA and IgM)
- PLIN2 (perilipin 2)
- PRKAR2B (protein kinase cAMP-dependent type II regulatory subunit beta)
- PTGS1 (prostaglandin-endoperoxide synthase 1)
- PTPRN2 (protein tyrosine phosphatase receptor type N2)
- PTX3 (pentraxin 3)
- SLC11A2 (solute carrier family 11 member 2)
- SLC7A11 (solute carrier family 7 member 11)
- SPARC (secreted protein acidic and cysteine rich)
- THBS2 (thrombospondin 2)
- TM9SF3 (transmembrane 9 superfamily member 3)

Gene list: LJP008 MCF7 24H-dasatinib-0.04
